Set: 33'5-Triiodo-L-Thyronine-0.1 mg/kg in PEG400-Rat-Heart-1d
Species: Rattus norvegicus
Database: Enrichr library DrugMatrix
Set type: genes differentially expressed in rat or human cells and tissues after a compound
Resource: https://ntp.niehs.nih.gov/drugmatrix/

Up-regulated or higher (298):
Sar1b Ptpn11 Atp5pb Csrp3 Mrpl45 Chst10 Tmcc2 Mdh1 Ppp1r12a Pcp4l1 Smpd1 Nsmce1 Tmem69 Tuba1b Mrpl43 Ran Eif2s2 Arf4 Gpcpd1 C1qbp Cisd3 Acta1 Ndufb10 Mcrip2 Mcee
Emc10 Cox14 Nudt4 Cyb561 Rheb Clic5 Hspa8 Hrg Psmc1 Casq1 Osbpl9 Pnpla2 Pecr Mrps18a Cox8b Emc6 Scn4a Mrps18b Enc1 Htra1 Chordc1 Csde1 Stard7 Cpt2 Pdlim1
Rab12 Ccn2 Plekhb2 LOC686139 Kcna2 Ppif Immt Eef1g Crat Timm17a Klc1 Cdkn2c Trappc5 Fuom Banf1 Rcan2 Glod5 Abra Sdhb Lsm5 Pcsk6 Lrpprc Plpp3 Ndufs7 Babam2
Mgat3 Rpsa Atf3 Prepl Rpl29 C7h8orf82 Ifngr1 Ifrd1 Coa5 P4hb Atp5f1a Inhbe Rps10 Clpx Coq10a Tmem50b Alas1 Ppp1r18 Bpnt1 Urod Calm3 Prc1 Plat Mypn Sub1
Popdc2 Kat5 Micos10 Ndufb8 Hccs Slc25a20 Lcn2 Baat Ibsp Chchd3 Mmp14 Tsc22d3 Gbe1 Vdac2 Psmd1 Faap24 Timm8a1 Col4a1 Coq3 Ssr2 Calm2 Egln1 Hacd1 Bzw1 Pdcd6
Snrpb Hmgb2 Adam15 Tfrc Ola1 Ptcd3 Palm2akap2 Hacd2 Xirp1 Oxa1l Mrps30 Mtch2 Ptges2 Rpl32 Zfp541 Penk Nedd8 Fam162a Pcna Hspb6 Stradb Cs Gpihbp1 Cebpd Atp5mc1
Mrps33 Tmem65 Msh2 Txn1 Mrpl17 Hspe1 Rps17 Pabir1 Pgam1 Stat3 Itga7 Arrdc2 Lmcd1 Txnip Atp5po Ppp2r1b Acy1 Fam98a Acot13 Tcp1 Pacsin3 Lrrfip2 Stmn1 Pdk4 Pfdn1
Trnt1 Slain2 Ppp1r3c Idh3a Lage3 Coq7 Raly Eif5 Timm23 Arl2bp Apln Usp38 Ndufaf8 Trak1 Sctr Cyp4b1 Prph Sdhd Ndel1 Cox5a Cdkn1a Ndufa10l1 Acadvl Rab5if Guk1
Macroh2a1 Mrpl18 Snx3 Dot1l Tnfrsf12a Ivns1abp Ciapin1 Pofut2 Depp1 Pdlim3 Gadd45a Tspan12 Timm13 Sh3bgrl3 Akap17a Psmc5 Obscn Hmga2 Eef1b2 LOC120102456 Acsl1 Rhoc Ppfibp1 Snrpel1 Phb2
Capn15 Inha Prdx2 Gnpat Hspb7 Cox10 Ldaf1 Fabp4 Mrfap1 Atp5mf Baiap2 Cfl1 Aqp7 Tpm4 Cox19 Rapgef5 Rack1 Mtfp1 Tmem14c Fkbp1a Uqcrh Opa1 Rps20 Psmc2 Mrps16
Klf9 Ldha Ephx2 Ppp2ca Rtn1 Tomm22 Nlgn2 Hr Mrpl42 Dgat2 Zfand6 Phpt1 Bag2 Thap4 Etf1 Cisd1 Slc22a1 Tob2 Cpt1b Wdr83os Atp1b1 Cox18 Tnfsf12 Tubb4b Ucp2
Bola3 Fkbp5 Alas2 Pttg1ip Psma6 Timm21 Sesn1 Rnf7 Itpa Tpd52l1 Dnajc15 Atp5mc3 Adamtsl4 Ctbp1 Fhl1 Folr1 Cycs Uqcc1 Arid2 Rps19 Timp4 Ndufs2 Alkbh3

Down-regulated or lower (302):
Abi3bp, Acaa2, Acadl, Acadm, Acads, Acat1, Ackr3, Actn2, Ada, Adora3, Adprhl1, Auh, Aif1, Ak3, Akr1a1, Aldh6a1, Amfr, Ankmy2, Anxa1, Anxa5, Aoc3, Apoa1, Apoe, Apoo, Arap1,
Arhgap21, Arl8b, Atp5f1c, Atp5mc2, Bag3, Bgn, Bhlhe41, Bmpr2, Bola1, Bri3, C1h19orf12, C1qa, C1qc, C2, Ca14, Ca3, Camk1, Casq2, Cav1, Cavin1, Cavin2, Cavin3, Ccdc141, Ccdc80, Ccl6,
Ccng1, Cd36, Cd63, Cd74, Cdv3l1, Cep85, Ckm, Clic2, Clu, Col4a5, Col6a1, Cox6a2, Cox7b, Cpd, Cryab, Cstb, Ctss, Cxcl11, Cxcl12, Cxcl9, Cxxc5, Dcn, Dcxr, Ddc, Decr1,
Dennd2b, Dennd5a, Dhrs11, Dkk3, Dlc1, Doc2g, Dsp, Dstn, Dusp7, Dyrk2, Echs1, Efnb3, Ehd4, Eln, Fabp1, Fat1, Fblim1, Fhl2, Flna, Fth1, Fundc1, G0s2, Gamt, Gars1, Gask1b,
Gbp2, Gja1, Gnb1, Gpc1, Gstp1, Hadhb, Hhatl, Hip1, Hipk1, Hk1, Hmgn1, Hnrnpm, Hprt1, Hrc, Hsf1, Hspb8, Htra3, Id3, Igfbp5, Inpp5a, Irf1, Irf2bpl, Irf7, Irf9, Irx4,
Itm2c, Ivd, Jade1, Jam2, Kank1, Kat2b, Kcnk3, Klf4, Klhl7, Lamp1, Lamp2, Lamtor2, Larp4b, Ldb3, Ldhal1, Ldhb, Lgals3bp, Lix1l, Lmod2, LOC100125365, LOC100910558, LOC100910973, LOC120101643, LOC690109, Ltap1,
Ltbp4, Lyz2, Macrod1, Maf1, Maged2, Mavs, Mccc1, Mdh2, Mef2a, Mfap5, Mgp, Mims1, Mlip, Mmp15, Mmp2, Mpc1, Mrpl16, Mrpl41, Mrps27, Mtus1, Myadm, Mybpc3, Myl3, Mylk3, Nap1l4,
Ndufa3, Ndufv2, Nedd4, Nedd4l, Nek7, Nexn, Nfe2l2, Nfib, Nnt, Npc2, Nrbp2, Pcbp1, Pccb, Pdia3, Pdk1, Perp, Pgk1, Pgrmc2, Phlda1, Pitpnb, Plac8, Plcg1, Pln, Plpp7, Plxnb1,
Pmp22, Postn, Prap1, Prickle1, Prkar1a, Psma2, Psmb10, Psmb9, Psmd2, Psme1, Psme2, Ptgfrn, Ptp4a3, Pts, Pxmp2, Pyroxd2, Rab11a, Rab29, Rbp1, Rere, Retreg1, Rnase4, Rnf114, Rnpep, Rpl10,
Rpl12, Rpl23, Rps11, Rps15, Rrad, RT1-Da, RT1-DMb, Rtl8a, Rxrg, S100a4, S100g, Samd9, Sdcbp, Selenbp1, Selenop, Selenow, Serping1, Sert1, Sgcb, Sh3bgr, Shank3, Slc16a1, Slc25a3, Slc25a30, Slc35f5,
Slc38a2, Slco2b1, Sln, Sod2, Sorbs1, Sorbs2, Sparc, Sparcl1, Sptbn1, Stat1, Stat2, Stk10, Swi5, Tcea3, Tceal9, Tgoln2, Timm10, Tmem176a, Tmem50a, Tmem80, Tnni3k, Tns1, Tor3a, Tppp3, Tpt1,
Trim35, Trim72, Tsen34, Tspan3, Tst, Txlnb, Tyrobp, Ube2b, Ube2l6, Ugp2, Uqcrc2, Use1, Usp18, Vdac3, Vegfa, Vim, Wars1, Wbp2, Wdr13, Wsb2, Wtap, Ybx1, Ybx3, Ywhah, Zeb1,
Zfp36l1, Zfx
